Organism: Homo sapiens
Source: Enrichr library LINCS L1000 Chem Pert Consensus Sigs
Set type: genes differentially expressed after treatment with a drug or compound
Resource: https://maayanlab.cloud/sigcom-lincs/#/Download

Up-regulated or higher (246):
AAMDC, ABCC4, ABCC5, ACAA2, ACAT1, ACSL1, ACTN1, AK1, AKAP9, AKR7A2, AKR7A3, ALDOA, ALG8, ALPL, ATP5PB, ATP6V1D, AURKB, BEX4, BNC2, BPI, BUB1, C2CD5, CA12, CASD1, CBX3,
CCDC198, CCL2, CCND2, CCR7, CD151, CD22, CD48, CD52, CDA, CDC123, CDCA3, CDH11, CDH16, CEACAM8, CEP57, CHMP6, CIAO3, CITED2, CKB, CLC, CLNS1A, CNIH4, COA3, COL10A1, COL8A1,
COPS4, COXFA4, CRISP3, CRLF1, CRYM, CTDSPL, CXCL12, CYBB, CYCS, CYTIP, DCT, DDX50, DEFA4, DHCR7, DLD, DLGAP5, DSE, DUSP11, ECHDC3, EIF3B, ELANE, EMILIN1, ENAH, ESPL1, EVI2A,
EXOSC4, EXT1, FABP6, FAP, FASTKD1, FASTKD3, FBP1, FEN1, FLRT3, FNBP1L, FOLR1, FPGS, FSCN1, FXYD2, GALNT10, GATA6, GGCT, GNA11, GPR88, HAT1, HBZ, HLA-DQA1, HMMR, HOXB6, IFRD2,
IGFBP2, IL7R, IMPA2, IPO13, ITGBL1, KCTD12, KIF1B, KIF20A, KLRB1, KRT7, LCN2, LDHB, LGALS2, LIMCH1, LMCD1, LRRC15, LSM5, LTF, LUM, MAD2L1, MAEA, MAFB, MAL, MAMLD1, MCM10,
MDFIC, METRN, MFN1, MGAM, MIOS, MLLT11, MMP9, MNDA, MOK, MPO, MRPL12, MRPL15, MRPS12, MRPS2, MRPS34, MS4A1, MS4A3, MYBL2, MYLK, NANOG, NARS2, NDUFA5, NDUFAB1, NEDD4L, NFATC4,
NFE2, NINJ2, NNMT, NRP1, NUDT1, NVL, OGDHL, OSBPL8, P3H2, PCK1, PCNA, PDCD10, PDE9A, PDSS1, PDZK1IP1, PGK1, PHB2, PLBD1, PLEKHM1, POLR3K, POSTN, PPOX, PPP1R3C, PRPF18, PSMA2,
PSRC1, PTER, PTGER3, PTK2B, PVALB, PXDN, RAB5IF, RARRES2, RASGRP1, RBM47, RETREG1, RHOG, RNH1, RPA3, RRAGA, RRAS2, RRP9, RRS1, RXRA, S100A12, S100A8, SAC3D1, SALL2, SAMSN1, SCNN1A,
SDC4, SFRP4, SH3BGRL, SLC37A4, SLC3A1, SLC75A1, SLC7A8, SLC9D1, SMAD1, SMYD3, SNAI2, SNRNP25, SNRPG, SRM, STAM, STEAP3, STUB1, SULT1C2, TBL3, TENM4, TFB2M, THAP12, THBS2, TIMM8B, TLR4,
TMEM126B, TMEM14B, TMEM158, TMPO, TNIP1, TOB1, TRAPPC4, TSPAN4, TXNDC9, UBE2C, UBE2E3, UBE2N, UCP2, VCAM1, WDR12, WDR18, WTAP, WWC1, YME1L1, ZBED5, ZNF91

Down-regulated or lower (247):
A2M, ABCG2, ABLIM1, ACLY, ACSL5, ACTB, ADGRL3, ADH1C, ADH5, ADIRF, ADORA2B, ADRB2, AGT, AHNAK2, AIM2, AKAP12, AKAP8, ALDH1A3, AMACR, ANXA1, ANXA2, ANXA5, APOC1, APOC2, APOD,
AQP3, ARAP2, ARHGEF3, ARID4B, ARL4A, ASS1, ATF3, ATF4, ATP1B3, ATP2A2, BAX, BCL3, BMP4, BRD2, BSDC1, BTG1, C3, CAST, CCL4, CCN2, CD83, CDH3, CDKN1A, CEACAM1, CES1,
CH25H, CHODL, CHST11, CLEC2B, CLU, COL15A1, COL18A1, COL9A3, CREB3L2, CXADR, CXCL8, CYFIP1, CYP1A1, CYP1A2, DDB2, DDIT3, DIO2, DKK1, DLK1, DUSP3, DUSP5, DYNC1I1, EDN3, EDNRB, EIF5A,
ELMO1, F3, FABP7, FBN2, FCGBP, FERMT1, FKBP11, FRZB, GABRP, GAD1, GANAB, GATM, GJA1, GLUL, GNAI1, GNAS, GNE, GOLGA8H, GPM6A, GPM6B, GPR37, GPX2, GREM1, GSDME, HECA,
HERPUD1, HES1, HEY1, HHEX, HLA-B, HNRNPA1, HOPX, HSD11B1, HSPA2, IER3, IFI27, IL1B, IL1RN, INPP4B, IRF1, ISG15, ISG20, ISL1, JUNB, KLF10, KLF5, KRT13, KRT19, KRT23, KRT5,
KRT6A, LECT2, LGALS1, LGALS9, LIPG, LMO4, LRP4, LY6D, MATN2, MID1, MKNK2, MMP1, MMP12, MSX1, MT1G, MT1M, MT1X, MTUS1, MX1, MYBPC1, NAB1, NBPF10, NCAM1, NEFH, NES,
NRN1, NTRK2, OLFM1, OLFM4, OLFML2A, OPHN1, PAN2, PCOLCE2, PCSK1, PDE4B, PDHX, PDZRN4, PEG3, PELI2, PERP, PHLPP1, PKP1, PLAGL1, PLPP3, PLXND1, PMAIP1, PNRC1, PPP1R15A, PRDX1, PRMT1,
PROM1, PSAT1, PTGDS, PTHLH, PTN, PTPRZ1, RAPGEF2, RAPGEF5, RBP1, RCN1, REEP1, RELB, RGCC, RIPK2, RNF167, ROBO1, RUBCNL, S100A2, SAMD4A, SAT1, SCD5, SFN, SIRT3, SLC12A2, SLC30A1,
SLC35G2, SLC5A6, SLC7A11, SLC7A5, SNAP25, SOBP, SOX9, SPARCL1, SPATS2L, SPRR1B, SPRR3, SRSF4, STK10, STOM, SYBU, SYT1, TAC1, TACSTD2, TBX3, TCIM, TENT5A, TERF2IP, TF, TFPI, TFPI2,
TGIF1, TJP2, TMEM100, TMEM176B, TMEM45A, TNFRSF10B, TNFSF10, TP63, TPBG, TUBB6, TUT7, TXNIP, UBA1, USP11, VAV3, VEGFD, VLDLR, VSNL1, VWF, WWTR1, ZNF160, ZNF721

Gene list: Tadalafil
